Organism: Homo sapiens
Source: Enrichr library LINCS L1000 Chem Pert
Set type: genes differentially expressed after treatment with a drug or compound
Resource: https://clue.io/

Up-regulated or higher (19):
ABCC6, ABCC8, ALDH9A1, ALDOA, BLK, BMP7, BNIP3, CASP1, CEP76, CLEC1B, CPD, DNMT1, DPT, FAM149B1, FFAR2, HNRNPH2, NALF2, NRG1, SOS2

Down-regulated or lower (18):
BLNK, BLOC1S1, CCND2, CEP85, CPNE6, CPOX, CPS1, EI24, GATA4, HESX1, IQCH, IRF5, ODR4, P4HA2, PPIB, PPID, THRA, ZNF287

Gene list: CPC005 MCF7 6H-cmpd-1-10.0
